Organism: Homo sapiens
Source: Harmonizome dataset LINCS L1000 CMAP Chemical Perturbation Consensus Signatures
Set type: small molecule perturbation
Association: gene-small molecule associations by differential expression of gene following small molecule perturbation
Measurement: gene expression by L1000 assay

Increased expression (217):
RUSF1, MPG, EN2, RAB31, GNG13, MAGOHB, AGGF1, STAMBP, TSPAN9, HAUS4, FHOD1, NELFB, GABRA6, VPS72, CHKB, FPGS, RORC, PPP4C, TIA1, FASTK, PMM2, PKD1, TRMT13, OR1G1, HEMK2,
UBE2I, NEUROD1, ABHD17A, TSPAN5, C17orf75, CBX3, MAPK8IP3, RHBG, P4HA1, ACTL6A, NRN1, DHODH, ARSJ, TM4SF20, KIRREL1, ETV1, CETN3, OGDH, ACTR1B, APEX2, ZP2, GNG10, COL1A1, F2R, LINC00652,
DPY19L1, CTSC, TMEM223, CACNA2D1, DNAJC24, DUSP21, ADGRE2, CCDC90B, PTK7, EGFL7, MRPL2, FPGT, ELP4, ZNF226, TTC31, SLC25A11, ZFP30, IGF2BP3, EIF2B5, GRM4, TLE2, HFE, MRPL20, ZNF702P, COQ9,
CBX8, HGS, CTDSP1, FAM86C1P, NHLRC2, NDUFA9, POLR2H, TNFRSF8, OPRPN, BCL7C, CIAO2B, GRIN2C, MKS1, RNF7, CSN3, SLC25A24, MRPL9, TRMU, HEMK1, BCKDK, GABRD, BAALC, CDK10, AZF1, FERMT2,
OXLD1, INPP5B, POGLUT2, TRADD, CLDN5, IFNAR1, PRKAR1A, IRX4, KRIT1, WSB1, SRD5A3, MR1, MCRS1, TELO2, PARL, CIRBP, TRIM9, DUS2, DTYMK, G0S2, AUP1, TECTA, SMARCB1, LRCH3, IGFBP4,
CDC7, GABRA1, GINS2, MRPL12, MMP20, TWF2, UCKL1, NFU1, FAM149B1, ZEB1, TMEM106B, CPS1, ARPC1B, TAFAZZIN, ST18, DLK2, GRM1, CST8, SMYD3, ZMYM1, TIPRL, RHOT2, NPTX1, TRAPPC3, DLGAP4,
DGKZ, NSL1, NUP54, FADD, ADAT1, ITPR1, ZNF205-AS1, BUB3, SIRT4, NXPH3, ING4, THG1L, BOLA1, LOC155060, TCEAL1, ANAPC2, RALGDS, NEUROD4, NFIB, DMBT1, PPCS, TMEM208, GIN1, LSM6, ZNF573,
GINS1, MAB21L1, MUS81, MTG1, RIMS1, PPFIA4, KCNC4, KRT31, BMX, LINC00939, PAX7, NDUFB5, MACROD1, SLC25A30, SPTB, H1-10, OPCML, BET1, WSCD2, FAM76A, TMX1, RNASE1, GPATCH4, ECI1, AIMP1,
PRKG1, COL19A1, ZNF785, PYCR3, P3H4, RHOC, MED15, DSCR4, UBA2, THAP7, TMA16, CNTN1, RPS6KA4, KLHDC2, ZC4H2, ECT2, FBXL15

Decreased expression (197):
AARS1, IQGAP1, HLA-E, SLC7A1, SLC9A6, HLA-B, FOXO1, KLHL21, CPAP, PRDX6, RASGRP3, ZNF106, TOP1, OSBP, TADA2A, SLC35D1, STX3, CRY2, CLDN10, STK24, CHD7, HLA-A, HECA, CCNA1, HLA-DQA1,
SORBS1, PROSER1, PITRM1, UBAP2, KCNAB2, HABP4, ACLY, DTX4, PDZD8, RRP1B, HLA-F, DHCR24, RNF6, TAP1, HDC, CDK5R2, DHX57, HEXIM1, MYH6, ATP2A2, MAN2B2, SAT1, MYL7, PNOC, SRPRA,
ATXN7, AGTPBP1, KDM2A, GFRA3, MXD1, ST6GAL1, COBLL1, SNIP1, TESMIN, CD74, CNOT1, ZFC3H1, BACH2, CPA3, TULP4, ADAR, RPGR, STRN, RAPGEF2, SEC31A, LCP1, USP6NL, ZBTB39, MTM1, HSP90AB1,
CDH1, RNF38, BRPF1, FABP3, ZBTB5, ADIPOR2, PRKAR2A, ACVR1B, TRIM26, IFI30, HSPB8, EGOT, MAPRE1, NPC1, ACAA1, ZNF165, SCTR, TNNC1, MYCBP2, EIF4EBP2, AGO2, TEX11, FAU, TSPYL1, CCP110,
DNAJC3, LRPAP1, UBE2Q1, CCNG1, GPR107, PPP2CA, LAMP1, LPAR3, LRP8, FHOD3, RNF10, KDM5A, FOXO3, GM2A, CANX, AP3B2, MLEC, TRIP12, ZDHHC7, CDK7, XPO7, HLA-DRB1, IL2RG, ARFGEF1, GAB2,
PEBP1, SLC15A3, DAG1, ATP5F1B, GYS1, HLA-C, COPS2, ANKHD1, TRPM4, PAK3, QRICH1, ALAD, GFPT1, B3GNT2, NMRK2, GPATCH8, VCPIP1, OVGP1, MAFB, C2CD2, RUNDC3B, MKNK2, R3HDM1, CTSZ, CARD8,
AIFM1, BEST1, ANKRD10, ABCC5, PBRM1, EIF4G3, MTFR1, ZNF473, GALNT3, NRDC, USP9X, C9orf78, RRAGA, NEO1, CLCN6, UBA52, PABPC3, GMEB1, ABCC4, SPAG1, AQR, ASMTL, ID4, FIG4, NXPE3,
PPP2R2A, PPP2R2B, ING1, HSF2, ZNF304, PDIA5, VPS35, IK, DENND1C, PTTG1IP, PIP4K2A, KLKB1, TOMM20, HSD17B12, PIK3CD, ZNF574, TTLL5, VWA5A, JAG1, TALDO1, ZNF365, PPT2

Gene set: BRD-K34256721
